Organism: Homo sapiens
Source: Enrichr library LINCS L1000 Chem Pert
Set type: genes differentially expressed after treatment with a drug or compound
Resource: https://clue.io/

Up-regulated or higher (5):
FIS1 PRKCH RARRES1 S100A8 S100A9

Down-regulated or lower (1):
- DKK1 (dickkopf Wnt signaling pathway inhibitor 1)

Set: LJP009 A549 24H-GSK-429286A-0.04
